Organism: Mus musculus
Source: Enrichr library HDSigDB Mouse 2021
Set type: gene signatures collected for Huntington's disease research
Resource: https://www.hdinhd.org/

Genes (15):
Ppp1r2, Coch, Dgat2, Fam43a, Dlk1, Pde1c, Cftr, Slc7a8, Fnip1, Nnat, Hs6st2, Avpi1, Wdr17, Syt10, Frem2

Gene set: Genes Up-Regulated In Influence Of TP-10 On Striatal Expression In WT Mice GSE40377
Study: GSE40377
